Organism: Homo sapiens
Source: Enrichr library LINCS L1000 Chem Pert
Set type: genes differentially expressed after treatment with a drug or compound
Resource: https://clue.io/

Up-regulated or higher (80):
- ABCC10 (ATP binding cassette subfamily C member 10)
- ACSBG1 (acyl-CoA synthetase bubblegum family member 1)
- ACTG1 (actin gamma 1)
- ADCYAP1 (adenylate cyclase activating polypeptide 1)
- ADIPOR2 (adiponectin receptor 2)
- AK2 (adenylate kinase 2)
- ALDH4A1 (aldehyde dehydrogenase 4 family member A1)
- ALG12 (ALG12 alpha-1,6-mannosyltransferase)
- AMDHD2 (amidohydrolase domain containing 2)
- ANO3 (anoctamin 3)
- AP3S2 (adaptor related protein complex 3 subunit sigma 2)
- APBA1 (amyloid beta precursor protein binding family A member 1)
- APEH (acylaminoacyl-peptide hydrolase)
- APMAP (adipocyte plasma membrane associated protein)
- APOC4 (apolipoprotein C4)
- ARHGAP15 (Rho GTPase activating protein 15)
- ARIH1 (ariadne RBR E3 ubiquitin protein ligase 1)
- ASCL2 (achaete-scute family bHLH transcription factor 2)
- ASCL3 (achaete-scute family bHLH transcription factor 3)
- ASF1B (anti-silencing function 1B histone chaperone)
- ASGR2 (asialoglycoprotein receptor 2)
- ATF4 (activating transcription factor 4)
- BABAM2 (BRISC and BRCA1 A complex member 2)
- BAIAP2 (BAR/IMD domain containing adaptor protein 2)
- BCKDK (branched chain keto acid dehydrogenase kinase)
- BCL10 (BCL10 immune signaling adaptor)
- BIRC5 (baculoviral IAP repeat containing 5)
- BMP10 (bone morphogenetic protein 10)
- C1orf35 (chromosome 1 open reading frame 35)
- CAPN10 (calpain 10)
- CASP1 (caspase 1)
- CASP6 (caspase 6)
- CAV1 (caveolin 1)
- CBLL1 (Cbl proto-oncogene like 1)
- CCL25 (C-C motif chemokine ligand 25)
- CCNF (cyclin F)
- CD3E (CD3 epsilon subunit of T-cell receptor complex)
- CDC14B (cell division cycle 14B)
- CEP83 (centrosomal protein 83)
- CFH (complement factor H)
- CHKB (choline kinase beta)
- CLDN15 (claudin 15)
- CLN5 (CLN5 lysosomal BMP synthase)
- COCH (cochlin)
- CPN2 (carboxypeptidase N subunit 2)
- CPNE6 (copine 6)
- CUL5 (cullin 5)
- CYP4B1 (cytochrome P450 family 4 subfamily B member 1)
- DENR (density regulated re-initiation and release factor)
- EBP (EBP cholestenol delta-isomerase)
- EDEM2 (ER degradation enhancing alpha-mannosidase like protein 2)
- ERG (ETS transcription factor ERG)
- GABBR2 (gamma-aminobutyric acid type B receptor subunit 2)
- GLRA3 (glycine receptor alpha 3)
- GPER1 (G protein-coupled estrogen receptor 1)
- GTF2H3 (general transcription factor IIH subunit 3)
- H2AC11 (H2A clustered histone 11)
- HAT1 (histone acetyltransferase 1)
- HESX1 (HESX homeobox 1)
- HIGD1B (HIG1 hypoxia inducible domain family member 1B)
- HIRA (histone cell cycle regulator)
- HLA-DRA (major histocompatibility complex, class II, DR alpha)
- IGFBP6 (insulin like growth factor binding protein 6)
- IL13RA1 (interleukin 13 receptor subunit alpha 1)
- INPP5D (inositol polyphosphate-5-phosphatase D)
- KCNA6 (potassium voltage-gated channel subfamily A member 6)
- LYRM1 (LYR motif containing 1)
- MVB12B (multivesicular body subunit 12B)
- NOSIP (nitric oxide synthase interacting protein)
- PPP2R5A (protein phosphatase 2 regulatory subunit B'alpha)
- PRL (prolactin)
- PWP1 (PWP1 homolog, endonuclein)
- RAB3GAP2 (RAB3 GTPase activating non-catalytic protein subunit 2)
- REG1CP (regenerating family member 1 gamma, pseudogene)
- SLC14A2 (solute carrier family 14 member 2)
- SLC25A4 (solute carrier family 25 member 4)
- SYK (spleen associated tyrosine kinase)
- TAF1D (TATA-box binding protein associated factor, RNA polymerase I subunit D)
- TMEM230 (transmembrane protein 230)
- UBR5 (ubiquitin protein ligase E3 component n-recognin 5)

Down-regulated or lower (59):
DYNC1LI2, DVL1, LHX1, CCNB1, EED, CCND3, DRP2, FNBP1, MACF1, MELK, MMP2, MLN, ZSCAN12, NREP, AKAP9, ZNF586, ARMC9, CLEC1B, BSPRY, ZNF821, HFE, DICER1, ZNF839, ZYX, BZW1,
ADAM22, CENPC, ANO10, SIKE1, EML3, HSPG2, PLXNA1, DLEC1, ATP2A3, LDAH, IGHM, RAB11FIP2, PHGDH, ZNF83, ALDOA, GABBR1, RFPL2, NPAS2, AIF1, ATP4B, ITPR1, IL16, ZC3H7B, RPL18, ZSCAN16,
CR2, ALDH3B1, APBB2, AMZ2, CD320, KERA, CDKN2A, HSPH1, CTBP2

Gene set: CPC006 HT115 6H-BRD-K12184916-0.63
